# CPC008 VCAP 6H-ncgc00182371-01-10.0

Organism: Homo sapiens
Source: Enrichr library LINCS L1000 Chem Pert
Set type: genes differentially expressed after treatment with a drug or compound
Resource: https://clue.io/

Up-regulated or higher (149):
SLC3A2, ADD3, SRC, JPT2, PLXDC1, CALM1, SLC19A4P, CTF1, ATG4B, SLC29A1, RFX1, ATG9A, EML3, TRIM13, REG1CP, CHD5, SLC38A7, AFTPH, HSPH1, AASS, AKAP9, CENPC, APEH, KIF5C, SKIC2,
ATP5MJ, POLG2, PTPN21, FOXC2, SPPL2B, NREP, CCL25, DDX4, CDHR1, CACNG5, DMD, GJB3, CREB3L1, TMEM97, MELK, H3C11, APOE, CHIT1, ARID1A, TIMELESS, TRAPPC3, SNX6, AKAP8L, TADA3, IRS4,
FPR3, B9D2, PTK2B, STIMATE, DTL, AMT, DVL1, HSP90B1, ERLIN1, EP300, SYNGR3, MPC2, COL8A2, CLDN7, NRG1, KLHL21, CLN3, SQLE, SLC30A10, AMACR, RITA1, CEACAM7, POLR3F, SOD2, AMZ2,
CRBN, CBFA2T2, NPHP4, STXBP2, XBP1, TMEM258, HSD17B11, AURKA, CD81, RPL31, ADAM23, GAS2, CYLD, PHGDH, DPF2, ALPK3, C11ORF48, CNGB3, PRX, NOX4, PODXL, RFPL2, RBM15B, ACKR1, ZW10,
DCAF10, GLRA3, SLC22A1, DICER1, CCR3, TPI1, EIF1AX, ZNF586, SYK, RNF34, CRISP3, PLXNA1, ARHGEF3, PRDX6, SERPINB13, GBP2, HADHA, CEP97, HOMER2, MNAT1, BTN3A3, RPL18, HNF4G, BSPRY, HEMK1,
C2CD5, GNRHR, RRP8, GPD2, HAUS5, PPARG, CA4, COL11A2, ALDH18A1, TFDP1, APPBP2, CACNG4, SIKE1, C5, EI24, ANKRD12, JUN, STX1A, UBE3B, HDAC6, ASRGL1, CHAF1B, ATG12, ADH5

Down-regulated or lower (69):
ABCF1, AGPAT1, AIF1, AKTIP, ARL4A, ASGR1, ATIC, ATP8B2, ATXN1, AUH, BCL6, CASP3, CBX8, CD24, CDC42BPA, CHN2, CLIC4, CMA1, COPB2, COPE, COPZ1, CPNE3, CRLF1, CTSE, DEPP1,
DNMT3B, DUSP3, EED, EGFR, EPO, EPS8L1, FAHD2A, FKBP4, FZR1, GABRE, GATA2, GNA11, HRH3, IDH1, IDH3G, IFT74, IL1R1, ISG20L2, KCNJ13, KRT31, L1CAM, LINC01565, LMX1B, LPGAT1, MAP1LC3B,
MAPKAPK2, MTCL1, NRCAM, NUP210, PLCB3, PLXND1, PPIL2, PPP2R5D, QTGAL, RECK, RPA1, RXYLT1, SESN1, SHTN1, SMNDC1, TP53BP1, TUBB6, YRDC, ZNF451
